Topotecan (hydrochloride)_A-172
Homo sapiens, Harmonizome dataset Tahoe Therapeutics Tahoe 100M Perturbation Atlas

Topotecan (hydrochloride) perturbation in A-172 cell line (Tahoe Therapeutics)

Set type: drug perturbation
Association: gene-drug perturbation associations by differential expression of gene following drug perturbation
Measurement: gene expression by RNA-seq

Increased expression (100):
- KCNMA1 (potassium calcium-activated channel subfamily M alpha 1)
- TRIO (trio Rho guanine nucleotide exchange factor)
- ABCA1 (ATP binding cassette subfamily A member 1)
- CDH13 (cadherin 13)
- ADAMTS6 (ADAM metallopeptidase with thrombospondin type 1 motif 6)
- AKAP12 (A-kinase anchoring protein 12)
- OGA (O-GlcNAcase)
- BHLHE40 (basic helix-loop-helix family member e40)
- PTMA (prothymosin alpha)
- FLNB (filamin B)
- GBE1 (1,4-alpha-glucan branching enzyme 1)
- SETD5 (SET domain containing 5)
- CYLD (CYLD lysine 63 deubiquitinase)
- ZEB1 (zinc finger E-box binding homeobox 1)
- SLC39A11 (solute carrier family 39 member 11)
- SPARC (secreted protein acidic and cysteine rich)
- ATP13A3 (ATPase 13A3)
- HSP90AB1 (heat shock protein 90 alpha family class B member 1)
- DLG1 (discs large MAGUK scaffold protein 1)
- DDIT4 (DNA damage inducible transcript 4)
- MMP12 (matrix metallopeptidase 12)
- AKT3 (AKT serine/threonine kinase 3)
- SERPINE2 (serpin family E member 2)
- TNFRSF10B (TNF receptor superfamily member 10b)
- NFE2L1 (NFE2 like bZIP transcription factor 1)
- SLC5A3 (solute carrier family 5 member 3)
- GOLGA4 (golgin A4)
- MDM2 (MDM2 proto-oncogene)
- TMSB4X (thymosin beta 4 X-linked)
- P4HA1 (prolyl 4-hydroxylase subunit alpha 1)
- CALR (calreticulin)
- KDM3A (lysine demethylase 3A)
- MSI2 (musashi RNA binding protein 2)
- NAV2 (neuron navigator 2)
- SDK1 (sidekick cell adhesion molecule 1)
- KMT2E (lysine methyltransferase 2E (inactive))
- SLC25A37 (solute carrier family 25 member 37)
- TNIP1 (TNFAIP3 interacting protein 1)
- ABI3BP (ABI family member 3 binding protein)
- HNRNPU (heterogeneous nuclear ribonucleoprotein U)
- EGLN1 (egl-9 family hypoxia inducible factor 1)
- FMNL2 (formin like 2)
- WSB1 (WD repeat and SOCS box containing 1)
- CD109 (CD109 molecule)
- HIVEP2 (HIVEP zinc finger 2)
- C1D (C1D nuclear receptor corepressor)
- HELZ (helicase with zinc finger)
- FN1 (fibronectin 1)
- PDK3 (pyruvate dehydrogenase kinase 3)
- FNIP1 (folliculin interacting protein 1)
- NUCKS1 (nuclear casein kinase and cyclin dependent kinase substrate 1)
- ANKRD10 (ankyrin repeat domain 10)
- DENND5A (DENN domain containing 5A)
- MACF1 (microtubule actin crosslinking factor 1)
- LMNA (lamin A/C)
- DENND1A (DENN domain containing 1A)
- NT5C2 (5'-nucleotidase, cytosolic II)
- COL5A1 (collagen type V alpha 1 chain)
- DIP2C (DIP2 acetate--CoA ligase C (putative))
- WAC (WW domain containing adaptor with coiled-coil)
- FRMD4A (FERM domain containing 4A)
- YWHAQ (tyrosine 3-monooxygenase/tryptophan 5-monooxygenase activation protein theta)
- LOXL2 (lysyl oxidase like 2)
- LUC7L3 (LUC7 like 3 pre-mRNA splicing factor)
- PRRC2C (proline rich coiled-coil 2C)
- ZNF292 (zinc finger protein 292)
- MAP3K2 (mitogen-activated protein kinase kinase kinase 2)
- AHNAK (AHNAK nucleoprotein)
- MLLT10 (MLLT10 histone lysine methyltransferase DOT1L cofactor)
- RPS6 (ribosomal protein S6)
- ANKRD11 (ankyrin repeat domain 11)
- RPS6KA2 (ribosomal protein S6 kinase A2)
- COL7A1 (collagen type VII alpha 1 chain)
- FAM168A (family with sequence similarity 168 member A)
- WDFY1 (WD repeat and FYVE domain containing 1)
- FNBP4 (formin binding protein 4)
- PPME1 (protein phosphatase methylesterase 1)
- XPO1 (exportin 1)
- AGPAT5 (1-acylglycerol-3-phosphate O-acyltransferase 5)
- DST (dystonin)
- AUTS2 (activator of transcription and developmental regulator AUTS2)
- KMT2C (lysine methyltransferase 2C)
- PLEKHA2 (pleckstrin homology domain containing A2)
- RPL37A (ribosomal protein L37a)
- YEATS2 (YEATS domain containing 2)
- IGFN1 (immunoglobulin like and fibronectin type III domain containing 1)
- SP3 (Sp3 transcription factor)
- AFDN (afadin, adherens junction formation factor)
- ZMIZ1 (zinc finger MIZ-type containing 1)
- PGK1 (phosphoglycerate kinase 1)
- SQSTM1 (sequestosome 1)
- PCGF5 (polycomb group ring finger 5)
- KLF7 (KLF transcription factor 7)
- CCND1 (cyclin D1)
- RICTOR (RPTOR independent companion of MTOR complex 2)
- IFIT2 (interferon induced protein with tetratricopeptide repeats 2)
- MSN (moesin)
- SEC24A (SEC24 homolog A, COPII component)
- ARHGAP12 (Rho GTPase activating protein 12)
- ADAM17 (ADAM metallopeptidase domain 17)

Decreased expression (100):
GAPDH, DCBLD2, LOX, CD44, TMSB10, MAP1B, LOC112694756, HSPA5, UBC, ANXA2, FBN1, GLIS3, ERRFI1, LDHA, VCL, PHLDA1, NDRG1, BSG, POTEF, DKK1, VIM, PKM, FTL, ABL2, S100A10,
MT2A, IFITM1, SCD, TAGLN2, PLAT, ASH1L, MEIS2, IFITM3, CCL5, TXNIP, RSAD2, SLC38A2, ITGB1, PARP14, LGALS1, NPR2, CLIC4, SMYD3, NHS, PPDPF, ACTN4, RAI14, TXNRD1, COL5A2, TIMP2,
EGR1, SVIL, PFN1, CENPF, TAPBP, EHBP1, MAP4, LRRTM4, FER, SETX, ASPM, CLTC, NT5E, HSPB1, TUBB4B, COL1A2, BLZF1, IPO9, ARF1, GNB1, RTN3, HLA-E, GFPT2, VDAC1, MAN2A1,
RABGAP1L, HDLBP, IARS1, MARCKS, RASAL2, SP100, AKAP9, RAB7A, PXDN, ZNF207, CSTB, S100A6, RIGI, FAM114A1, NPC1, OSMR, HEG1, JMJD1C, TRABD2B, DTX3L, INTS6, RFTN1, SEPTIN7, OAS3, CYB5R3
